Gene set: CRCGN008_HEPG2_24H:F05
Species: Homo sapiens
Database: Harmonizome dataset Carcinogenome Chemical Perturbation Carcinogenicity Signatures
Description: n-butyl chloride 2.55 um perturbation at 24 h in HEPG2 (Carcinogenome)
Set type: small molecule perturbation
Association: gene-small molecule perturbation associations by differential expression of gene following small molecule perturbation
Measurement: gene expression by L1000 assay

Increased expression (30):
GPER1 CEBPD PLCB3 ADGRE5 P4HTM CDPF1 LOC122526780 PRKCH KIF5C SNX7 JADE2 LPAR2 TBP SH3D19 NOSIP GPATCH8 GSTZ1 NFATC4 NRSN2 SSBP2 WDTC1 PAF1 GADD45A EPHA3 HMGB2
SPTAN1 ATP4A NXF2B HEBP1 UBE2V2

Decreased expression (33):
OXA1L, PCCB, ZDHHC6, ZNF586, CNDP2, LDHD, HSD17B11, HERPUD1, DNM1L, CASP7, CCNB2, DHRS7, IARS2, ZMIZ1, FGFR4, ST6GALNAC2, PRPF4, ALDH1A1, TCTN1, CCNB1, PKIG, PGM1, SESN1, MRPS7, PSMB10,
FIS1, NARS1, HADHB, ITGB1BP1, DCK, STOML2, FAM107A, PGAP4
